# Methylprednisolone succinate_LOX-IMVI

Organism: Homo sapiens
Source: Harmonizome dataset Tahoe Therapeutics Tahoe 100M Perturbation Atlas
Set type: drug perturbation
Association: gene-drug perturbation associations by differential expression of gene following drug perturbation
Measurement: gene expression by RNA-seq

Methylprednisolone succinate perturbation in LOX-IMVI cell line (Tahoe Therapeutics)

Increased expression (100):
- DTNA (dystrobrevin alpha)
- SAMD4A (sterile alpha motif domain containing 4A)
- ASPH (aspartate beta-hydroxylase)
- HSP90B1 (heat shock protein 90 beta family member 1)
- HNRNPA2B1 (heterogeneous nuclear ribonucleoprotein A2/B1)
- NDRG1 (N-myc downstream regulated 1)
- UBR5 (ubiquitin protein ligase E3 component n-recognin 5)
- ANXA2 (annexin A2)
- USP15 (ubiquitin specific peptidase 15)
- USP34 (ubiquitin specific peptidase 34)
- PLOD2 (procollagen-lysine,2-oxoglutarate 5-dioxygenase 2)
- BRD2 (bromodomain containing 2)
- MGAT5 (alpha-1,6-mannosylglycoprotein 6-beta-N-acetylglucosaminyltransferase)
- SMAP1 (small ArfGAP 1)
- RASA2 (RAS p21 protein activator 2)
- ASAP1 (ArfGAP with SH3 domain, ankyrin repeat and PH domain 1)
- PRKCE (protein kinase C epsilon)
- SLC2A3 (solute carrier family 2 member 3)
- KTN1 (kinectin 1)
- OSMR (oncostatin M receptor)
- KHDRBS3 (KH RNA binding domain containing, signal transduction associated 3)
- LIMCH1 (LIM and calponin homology domains 1)
- HOOK2 (hook microtubule tethering protein 2)
- LDHA (lactate dehydrogenase A)
- NBAS (NBAS subunit of NRZ tethering complex)
- TRIM44 (TRIM family member 44)
- BZW1 (basic leucine zipper and W2 domains 1)
- YWHAE (tyrosine 3-monooxygenase/tryptophan 5-monooxygenase activation protein epsilon)
- ITGB1 (integrin subunit beta 1)
- PSPC1 (paraspeckle component 1)
- ARFGEF3 (ARFGEF family member 3)
- EEF1A1 (eukaryotic translation elongation factor 1 alpha 1)
- PKM (pyruvate kinase M1/2)
- FCHO2 (FCH and mu domain containing endocytic adaptor 2)
- TSC22D2 (TSC22 domain family member 2)
- PIBF1 (progesterone immunomodulatory binding factor 1)
- BIRC6 (baculoviral IAP repeat containing 6)
- MYH9 (myosin heavy chain 9)
- CANX (calnexin)
- PUM1 (pumilio RNA binding family member 1)
- APLP2 (amyloid beta precursor like protein 2)
- RBM39 (RNA binding motif protein 39)
- ERC1 (ELKS/RAB6-interacting/CAST family member 1)
- EEF2 (eukaryotic translation elongation factor 2)
- NCKAP1 (NCK associated protein 1)
- KMT2C (lysine methyltransferase 2C)
- KDM3A (lysine demethylase 3A)
- TM4SF1 (transmembrane 4 L six family member 1)
- BPTF (bromodomain PHD finger transcription factor)
- ZMYM2 (zinc finger MYM-type containing 2)
- TBC1D4 (TBC1 domain family member 4)
- PICALM (phosphatidylinositol binding clathrin assembly protein)
- ATM (ATM serine/threonine kinase)
- CTNNA1 (catenin alpha 1)
- FN1 (fibronectin 1)
- SBNO1 (strawberry notch homolog 1)
- NOTCH2 (notch receptor 2)
- FNIP1 (folliculin interacting protein 1)
- PTCHD4 (patched domain containing 4)
- PAX3 (paired box 3)
- SMG1 (SMG1 nonsense mediated mRNA decay associated PI3K related kinase)
- MARK3 (microtubule affinity regulating kinase 3)
- HERC4 (HECT and RLD domain containing E3 ubiquitin protein ligase 4)
- PBX3 (PBX homeobox 3)
- ABHD5 (abhydrolase domain containing 5, lysophosphatidic acid acyltransferase)
- MED13L (mediator complex subunit 13L)
- EIF4A2 (eukaryotic translation initiation factor 4A2)
- PFKFB3 (6-phosphofructo-2-kinase/fructose-2,6-biphosphatase 3)
- MCTP1 (multiple C2 and transmembrane domain containing 1)
- RIMKLB (ribosomal modification protein rimK like family member B)
- SMARCC1 (SWI/SNF related BAF chromatin remodeling complex subunit C1)
- SPAG9 (sperm associated antigen 9)
- KMT2D (lysine methyltransferase 2D)
- RICTOR (RPTOR independent companion of MTOR complex 2)
- OGA (O-GlcNAcase)
- MTR (5-methyltetrahydrofolate-homocysteine methyltransferase)
- POLR2A (RNA polymerase II subunit A)
- TTC17 (tetratricopeptide repeat domain 17)
- NGLY1 (N-glycanase 1)
- EGLN1 (egl-9 family hypoxia inducible factor 1)
- KDM2A (lysine demethylase 2A)
- RAI14 (retinoic acid induced 14)
- CEP85L (centrosomal protein 85L)
- PARD3 (par-3 family cell polarity regulator)
- FOCAD (focadhesin)
- TAF1 (TATA-box binding protein associated factor 1)
- RUNX1 (RUNX family transcription factor 1)
- CREBBP (CREB binding lysine acetyltransferase)
- DGKH (diacylglycerol kinase eta)
- LRCH1 (leucine rich repeats and calponin homology domain containing 1)
- PLEC (plectin)
- PTK2 (protein tyrosine kinase 2)
- EP400 (E1A binding protein p400)
- RPL37A (ribosomal protein L37a)
- APP (amyloid beta precursor protein)
- COL6A2 (collagen type VI alpha 2 chain)
- CERT1 (ceramide transporter 1)
- TEAD1 (TEA domain transcription factor 1)
- FAM91A1 (family with sequence similarity 91 member A1)
- BNIP3L (BCL2 interacting protein 3 like)

Decreased expression (100):
- AKAP12 (A-kinase anchoring protein 12)
- VIM (vimentin)
- TMSB10 (thymosin beta 10)
- LSAMP (limbic system associated membrane protein)
- EGR1 (early growth response 1)
- RPS6 (ribosomal protein S6)
- KCNMA1 (potassium calcium-activated channel subfamily M alpha 1)
- NTM (neurotrimin)
- SLC8A1 (solute carrier family 8 member A1)
- FTL (ferritin light chain)
- SAMD3 (sterile alpha motif domain containing 3)
- SDCCAG8 (SHH signaling and ciliogenesis regulator SDCCAG8)
- RPS19 (ribosomal protein S19)
- MT2A (metallothionein 2A)
- SMURF2 (SMAD specific E3 ubiquitin protein ligase 2)
- KIAA1549L (KIAA1549 like)
- EIF1 (eukaryotic translation initiation factor 1)
- MMP12 (matrix metallopeptidase 12)
- FOXP1 (forkhead box P1)
- RTN4 (reticulon 4)
- EXT1 (exostosin glycosyltransferase 1)
- PRKG1 (protein kinase cGMP-dependent 1)
- ERRFI1 (ERBB receptor feedback inhibitor 1)
- RBMS1 (RNA binding motif single stranded interacting protein 1)
- ADAMTS6 (ADAM metallopeptidase with thrombospondin type 1 motif 6)
- CSTB (cystatin B)
- LPP (LIM domain containing preferred translocation partner in lipoma)
- UGCG (UDP-glucose ceramide glucosyltransferase)
- RPL8 (ribosomal protein L8)
- CDH13 (cadherin 13)
- SRGAP1 (SLIT-ROBO Rho GTPase activating protein 1)
- PFN1 (profilin 1)
- NUCKS1 (nuclear casein kinase and cyclin dependent kinase substrate 1)
- RPS4X (ribosomal protein S4 X-linked)
- H1-0 (H1.0 linker histone)
- RPL32 (ribosomal protein L32)
- RPL12 (ribosomal protein L12)
- TNNC1 (troponin C1, slow skeletal and cardiac type)
- GAPDH (glyceraldehyde-3-phosphate dehydrogenase)
- ZEB1 (zinc finger E-box binding homeobox 1)
- CDK14 (cyclin dependent kinase 14)
- MAML2 (mastermind like transcriptional coactivator 2)
- RPL19 (ribosomal protein L19)
- NPM1 (nucleophosmin 1)
- TPT1 (tumor protein, translationally-controlled 1)
- INHBA (inhibin subunit beta A)
- CCL20 (C-C motif chemokine ligand 20)
- SIPA1L3 (signal induced proliferation associated 1 like 3)
- PDE4D (phosphodiesterase 4D)
- RPL18 (ribosomal protein L18)
- IER3 (immediate early response 3)
- RPL36 (ribosomal protein L36)
- PTPRK (protein tyrosine phosphatase receptor type K)
- CDK17 (cyclin dependent kinase 17)
- JUN (Jun proto-oncogene, AP-1 transcription factor subunit)
- ASTN2 (astrotactin 2)
- MARCKS (myristoylated alanine rich protein kinase C substrate)
- BTG1 (BTG anti-proliferation factor 1)
- BMAL2 (basic helix-loop-helix ARNT like 2)
- KLF6 (KLF transcription factor 6)
- RPS21 (ribosomal protein S21)
- KPNA4 (karyopherin subunit alpha 4)
- CDK6 (cyclin dependent kinase 6)
- CUX1 (cut like homeobox 1)
- PTPRD (protein tyrosine phosphatase receptor type D)
- PNRC1 (proline rich nuclear receptor coactivator 1)
- UBE2V1 (ubiquitin conjugating enzyme E2 V1)
- EIF4A1 (eukaryotic translation initiation factor 4A1)
- FOSL1 (FOS like 1, AP-1 transcription factor subunit)
- HMGB1 (high mobility group box 1)
- ETV6 (ETS variant transcription factor 6)
- MEIS2 (Meis homeobox 2)
- GPC6 (glypican 6)
- COL27A1 (collagen type XXVII alpha 1 chain)
- BHLHE40 (basic helix-loop-helix family member e40)
- TENM2 (teneurin transmembrane protein 2)
- RPLP2 (ribosomal protein lateral stalk subunit P2)
- RIGI (RNA sensor RIG-I)
- MXI1 (MAX interactor 1, dimerization protein)
- LOC112694756 (uncharaterized LOC112694756)
- RFX8 (regulatory factor X8)
- MMP16 (matrix metallopeptidase 16)
- RPL23 (ribosomal protein L23)
- TXNIP (thioredoxin interacting protein)
- EEF1D (eukaryotic translation elongation factor 1 delta)
- ALCAM (activated leukocyte cell adhesion molecule)
- RPL36A (ribosomal protein L36a)
- ATRX (ATRX chromatin remodeler)
- RBMS3 (RNA binding motif single stranded interacting protein 3)
- ADAMTS12 (ADAM metallopeptidase with thrombospondin type 1 motif 12)
- SDC4 (syndecan 4)
- KCNQ5 (potassium voltage-gated channel subfamily Q member 5)
- UBE2E2 (ubiquitin conjugating enzyme E2 E2)
- RPL35 (ribosomal protein L35)
- LOC102724023 (glutamine amidotransferase class 1 domain containing 3B)
- RIMS2 (regulating synaptic membrane exocytosis 2)
- RPLP1 (ribosomal protein lateral stalk subunit P1)
- CALM1 (calmodulin 1)
- ARHGAP18 (Rho GTPase activating protein 18)
- TPI1 (triosephosphate isomerase 1)
